Organism: Homo sapiens
Source: Harmonizome dataset CMAP Signatures of Differentially Expressed Genes for Small Molecules
Set type: small molecule perturbation
Association: gene-small molecule associations by differential expression of gene following small molecule perturbation
Measurement: gene expression by microarray

Increased expression (97):
ADCY6, ADPRM, ALDH1B1, ANOS1, ANP32A-IT1, AP5Z1, ATAT1, ATP2C2, ATP6V0E1, B3GAT3, B3GNT2, BMP1, BMP4, BRD4, BTBD8, CABIN1, CCP110, CD58, CEP104, CFAP44, COL3A1, COL4A3, CSE1L, CST1, CTC1,
CWF19L1, CYP39A1, CYP3A4, DBNDD1, EIF4G2, EML3, ENPEP, EPHX2, EVPL, FANCA, FCGR2A, FOXN3, GBP1, GPC3, HAUS6, HDAC5, HDAC7, HOXB9, IFIT3, IL1A, IL7R, KCNN1, KIF5C, LDB1, LILRB3,
LRRC41, LRRC61, MERTK, NF2, NFYA, PBX2, PIK3R2, PIM2, PRKAA2, PTGER3, RAB3A, RAB3IL1, RABEP1, RARG, RCN3, RGS17, RGS4, RNF19A, ROR1, SENP6, SLC19A1, SLC25A16, SLC6A16, SMR3A, SOX4,
SRCAP, SRD5A3, SSBP3, SSX1, STAG3L4, STOML1, SYT1, TBX19, THOC5, TINAGL1, TK2, TMCO6, TMEM8B, TNC, TOPORS, TUBA3C, UNC45A, VAC14, WWTR1, ZBTB20, ZC3H7B, ZNF79

Decreased expression (99):
- TESPA1 (thymocyte expressed, positive selection associated 1)
- AUH (AU RNA binding methylglutaconyl-CoA hydratase)
- RGS20 (regulator of G protein signaling 20)
- PDK1 (pyruvate dehydrogenase kinase 1)
- NAP1L3 (nucleosome assembly protein 1 like 3)
- ATAD3A (ATPase family AAA domain containing 3A)
- UBTD1 (ubiquitin domain containing 1)
- SGTA (small glutamine rich tetratricopeptide repeat co-chaperone alpha)
- CSRNP3 (cysteine and serine rich nuclear protein 3)
- ITGB2 (integrin subunit beta 2)
- ZNF33B (zinc finger protein 33B)
- CAPN15 (calpain 15)
- ANKEF1 (ankyrin repeat and EF-hand domain containing 1)
- EFNA1 (ephrin A1)
- MTRF1 (mitochondrial translation release factor 1)
- SUPT5H (SPT5 homolog, DSIF elongation factor subunit)
- SCYL2 (SCY1 like pseudokinase 2)
- NOL6 (nucleolar protein 6)
- MPI (mannose phosphate isomerase)
- MKLN1 (muskelin 1)
- MFSD12 (major facilitator superfamily domain containing 12)
- HLX (H2.0 like homeobox)
- LRIG2 (leucine rich repeats and immunoglobulin like domains 2)
- NUDT6 (nudix hydrolase 6)
- DGCR11 (DiGeorge syndrome critical region gene 11)
- OSBP2 (oxysterol binding protein 2)
- AXIN1 (axin 1)
- RPL23AP32 (ribosomal protein L23a pseudogene 32)
- SH2D4A (SH2 domain containing 4A)
- ZSCAN16 (zinc finger and SCAN domain containing 16)
- NUDT11 (nudix hydrolase 11)
- MAD1L1 (mitotic arrest deficient 1 like 1)
- ATG16L1 (autophagy related 16 like 1)
- EHD3 (EH domain containing 3)
- MYLK (myosin light chain kinase)
- HOXC8 (homeobox C8)
- ANKFY1 (ankyrin repeat and FYVE domain containing 1)
- XPC (XPC complex subunit, DNA damage recognition and repair factor)
- ZFHX3 (zinc finger homeobox 3)
- SLC25A40 (solute carrier family 25 member 40)
- H2AC13 (H2A clustered histone 13)
- SMARCAL1 (SNF2 related chromatin remodeling annealing helicase 1)
- P2RX5 (purinergic receptor P2X 5)
- ASS1 (argininosuccinate synthase 1)
- DDX60 (DExD/H-box helicase 60)
- ASB7 (ankyrin repeat and SOCS box containing 7)
- KCTD20 (potassium channel tetramerization domain containing 20)
- MFGE8 (milk fat globule EGF and factor V/VIII domain containing)
- TRAPPC14 (trafficking protein particle complex subunit 14)
- KIAA0753 (KIAA0753)
- ZNF552 (zinc finger protein 552)
- H1-4 (H1.4 linker histone, cluster member)
- ACTG2 (actin gamma 2, smooth muscle)
- SMA4
- ANAPC2 (anaphase promoting complex subunit 2)
- MBD5 (methyl-CpG binding domain protein 5)
- IPPK (inositol-pentakisphosphate 2-kinase)
- HTT (huntingtin)
- IFT22 (intraflagellar transport 22)
- ZDHHC14 (zDHHC palmitoyltransferase 14)
- WDR46 (WD repeat domain 46)
- CLDN15 (claudin 15)
- RCBTB1 (RCC1 and BTB domain containing protein 1)
- BPNT2 (3'(2'), 5'-bisphosphate nucleotidase 2)
- ARHGAP45 (Rho GTPase activating protein 45)
- FARP1 (FERM, ARH/RhoGEF and pleckstrin domain protein 1)
- CYP26B1 (cytochrome P450 family 26 subfamily B member 1)
- EAF2 (ELL associated factor 2)
- CDH3 (cadherin 3)
- IMPDH1 (inosine monophosphate dehydrogenase 1)
- SLC2A6 (solute carrier family 2 member 6)
- SLC3A2 (solute carrier family 3 member 2)
- NBEA (neurobeachin)
- CRYBG1 (crystallin beta-gamma domain containing 1)
- DTWD1 (DTW motif tRNA-uridine aminocarboxypropyltransferase 1)
- CHAC1 (ChaC glutathione specific gamma-glutamylcyclotransferase 1)
- TNFSF13 (TNF superfamily member 13)
- HDAC9 (histone deacetylase 9)
- JUNB (JunB proto-oncogene, AP-1 transcription factor subunit)
- TMC5 (transmembrane channel like 5)
- ZFP69B (ZFP69 zinc finger protein B)
- URGCP (upregulator of cell proliferation)
- DRC8 (dynein regulatory complex subunit 8)
- KLK5 (kallikrein related peptidase 5)
- XPNPEP3 (X-prolyl aminopeptidase 3)
- SLC17A5 (solute carrier family 17 member 5)
- SUZ12P1 (SUZ12 pseudogene 1)
- CCNA1 (cyclin A1)
- F8 (coagulation factor VIII)
- PLEKHJ1 (pleckstrin homology domain containing J1)
- MSL2 (MSL complex subunit 2)
- POU2F1 (POU class 2 homeobox 1)
- PTDSS2 (phosphatidylserine synthase 2)
- CEMIP2 (cell migration inducing hyaluronidase 2)
- NECTIN3 (nectin cell adhesion molecule 3)
- EMC9 (ER membrane protein complex subunit 9)
- ZBTB48 (zinc finger and BTB domain containing 48)
- IFT56 (intraflagellar transport 56)
- ADPGK (ADP dependent glucokinase)

Gene list: Prestwick-972-7266
